Rna Neat1 Sarcoma Metastasis GSE139574 1
Mus musculus, Enrichr library RNAseq Automatic GEO Signatures Mouse

Study: GSE139574
Set type: genes differentially expressed between conditions of a GEO RNA-seq study

Up-regulated or higher (250):
1700012B09Rik, 2310030G06Rik, 4930583I09Rik, 9030612E09Rik, Abhd2, Acer2, Ackr3, Acsbg1, Adamtsl1, Adarb1, Adgrg2, AIM1, Akr1c19, Aldh3a1, Aldoc, Alox12, Alox15, Ano1, Ano6, Aox1, Aox3, Arhgef5, Art4, Asb8, Asgr1,
Bnc1, Atp2b4, Atp6v0a4, Atp7b, Atxn10, Avpi1, BC021891, Bpgm, Ca5b, Ca8, Cadps, Calca, Calcb, Camk2n1, Casp6, Catspere2, Ccdc162, Cd9, Cdh1, Cdh13, Cdh6, Ces1e, Cfap206, Cfap46, Chct1,
Chil3, Chkb, Chst11, Cirbp, Ckmt1, Cldn4, Cldn8, Clrn1, Col4a3, Col4a4, Cpt1a, Cracdl, Crb3, Csad, Cutal, Cxcl17, Cyp2a5, Cyp2f2, Dazap2, Dema1, Deptor, Diras2, Dnah12, Dnah5, Dnai1,
Dnajc12, Dpep3, Drc11, Drc7, Dsc3, Dsp, Efhc2, Elapor1, Elf3, Elfn2, Eno4, Entpd3, Entrep1, Epn2, Erich2, Esrp1, Esrp2, F7, Fbxl13, Fbxo36, Fer1l6, Fkbp1b, Fkbp5, Fmo3, Fmo4,
Foxa2, Foxred2, Fzd6, Gad1, Gata5, Gclc, Gdpd1, Gdpd2, Gipc3, Gldn, Gm1979, Gm379, Gm4353, Gpm6b, Gpr179, Grhl2, Gsta3, Gsr, Hc, Hecw1, Hif3a, Hkdc1, Hmgcll1, Hnf1b, Hook1,
Hydin, Igfbp2, Inava, Irs4, Ism1, Itgb2l, Iyd, Kcnc2, Kcnmb2, Klf5, Krt8, Lad1, Lama3, Lgr6, Lin28b, Lratd1, Lrrn4, Lrguk, Lrrc8d, Lvrn, Mal2, Marchf11, Marco, Marveld3, Mbd1,
Mgat3, Mlph, Mmp28, Muc16, Muc2, Muc4, Myo5b, Nkain4, Nkx2-1, Npy2r, Nt5e, Nwd1, Ocln, Olfm4, Or6c212, Pcbd1, Pcbp2, Pcdhga3, Pcnx2, Pde10a, Peg10, Pigr, Pkhd1l1, Pla2g7, Pon1,
Popdc3, Porcn, Potefam3a, Ppl, Ppp2r2b, Ptgfrn, Ptprq, Ptpru, Pygl, Rab44, Rabl2, Reln, Rem2, Rhd, Ripk4, Rnf125, Rnf152, Rnf186, RP23-220F20.2, Rpap3, Sack1f, Scel, Scg5, Scnn1b, Scnn1g,
Sec14l4, Serpine1, Sfxn3, Sgsm1, Shank2, Shisa9, Slc10a6, Slc24a4, Slc39a4, Slc4a1, Slc5a1, Smoc2, Sorcs2, Spata18, Spata6l, Spdef, Spock2, Spx, Srgap1, Stk33, Sult1d1, Syt13, Tafa5, Tcf21, Tcf7,
Tent5b, Tesmin, Thbs2, Tjp2, Tle1, Tmem102, Tmem108, Tmem117, Tmem125, Tmprss2, Trim71, Trpc4, Tsc22d3, Tspan15, Tspan2, Tspan8, Ttc6, Tuft1, Upk1b, Upk3b, Usp43, Vmn2r104, Vmn2r87, Wdr27, Wdr70

Down-regulated or lower (250):
1700064H15Rik, Adam19, Adcy8, Adgra2, Agtr2, Ahi1, Ak5, Aldh1l2, Alg8, Ankfy1, Ankrd27, Apobec1, Arhgap20, Arhgef10, Arhgef39, Arl6ip1, Armcx1, Armcx3, Atf5, Atp10a, Atxn1, Aunip, B2m, B3galt1, Bcat1,
Bend6, Blmh, Brinp1, Ca6, Cachd1, Calhm5, Capn6, Cavin2, Ccdc136, Ccdc6, Ccl5, Cdca2, Cdca7l, Cdh19, Cdkn3, Cdr2, Cebpg, Cgas, Chn1, Clmp, Cln8, Coa4, Col11a1, Col1a2, Col5a2,
Col8a1, Colgalt1, Cth, Cyb5r1, Ddi2, Dkk2, Dnaaf9, Dnaja3, Dnajc27, Dsel, Dst, Dusp19, Dzip3, Ebf1, Eif1b, Enox2, Epdr1, Epgn, Epm2a, Ermp1, Esm1, Exd2, Fam110b, Fam131b, Fanci,
Fbln5, Fhl2, Fibin, Fkrp, Fosl2, Fyn, Galnt17, Gask1b, Gcnt4, Ggta1, Glipr2, Gm11427, Gm14295, Gm14296, Gm14322, Gm14403, Gm14418, Gm2004, Gm26587, Gm4841, Gnao1, Gng8, Golga3, Golga4, Gpr85,
Gria1, Gxylt2, Gzmk, H3c14, Hbs1l, Hdac9, Heatr5a, Hirip3, Hoxd4, Hoxd8, Hspb6, Ifi203, Ikzf2, Il1rl1, Ing5, Invs, Irgm1, Itsn1, Elk3, Kctd21, Kif15, Klhl8, Lacc1, Lamtor3l, Larp1b,
Lck, Lhfpl2, Lhx6, Lrig3, Lrrc2, Lsm11, Fez1, Macroh2a2, Manf, Map3k1, Masp1, Mcc, Mcu, Mecom, Mettl3, Mia3, Mrpl42, Mrrf, Mss51, Mtcl1, Mthfd2, Ncbp2, Nemp1, Nlrc5, Nmrk2,
Nova1, Nt5dc3, Nup35, Oas3, Otub2, Oxct1, Pabpc4, Parp11, Pdia6, Pik3cb, Pitx1, Pkia, Pla2g4c, Plac8, Plk2, Pofut1, Pole2, Polq, Ppid, Ppp1r27, Prc1, Prkab2, Prkca, Pkd2, Pvrig,
Pycr1, Rab22a, Rap2b, Rbpj, Rcn1, Rexo2, Rgs19, Riox2, Rnf213, Rrp8, Rspo2, Rtp4, Runx1t1, Ryk, Scml2, Sec23a, Serpinh1, Sesn3, Setd7, Sgcd, Sgpp1, Sh2b3, Sh2d1b2, Sh3d19, Shc2,
Slc10a7, Slc1a4, Slc1a5, Slc20a1, Slc5a3, Slc7a1, Slfn8, Snx3, Spef1, Spice1, Spidr, Srgap2, Stat5b, Stbd1, Syde1, Tbc1d5, Tbx15, Tmeff2, Tmem39a, Tmod4, Tnc, Tor3a, Tpbg, Trib3, Trim30a,
Trim30d, Trim56, Trmt1l, Tspyl4, Twist2, Uba5, Ubash3a, Ubfd1, Ubxn2b, Uggt1, Uros, Usp28, Usp31, Vegfb, Wdhd1, Wdr11, Wdr82, Ydjc, Zcchc2, Zfp111, Zfp146, Zfp382, Zfp493, Zfp696, Zswim9
